# RCE1

Organism: Homo sapiens
Source: Harmonizome dataset CM4AI KOLF21J CRISPRi Gene Perturbation Atlas
Set type: gene perturbation
Association: gene-gene perturbation associations by differential expression of gene A following perturbation of gene B
Measurement: gene expression by RNA-seq

Ras converting CAAX endopeptidase 1. This gene encodes an integral membrane protein which is classified as a member of the metalloproteinase family. This enzyme is thought to function in the maintenance and processing of CAAX-type prenylated proteins. [provided by RefSeq, Jul 2008] (NCBI Entrez Gene Database, 9986)

Increased expression (237):
WDR87, PCDHGB3, RASSF10, CLEC19A, FFAR4, OR2J2, KCNJ1, TYRP1, MFAP5, ADAD2, HCRTR2, GLYAT, TNNI1, PCDHB1, MS4A4A, LIPH, SLC46A3, ENTHD1, KLRK1, CD1D, PPBP, NANOS2, TMEM176B, TMEM176A, C12orf71,
STRA8, BFSP2, ACOT12, TRPC5OS, SLC39A12, MYO16, HMX3, GYS2, CHRNB3, MYL3, TPPP, SPINK14, IDUA, SPDYE11, TRPV6, ADAMTSL2, F7, B3GALT2, GNAT3, USP50, ZNF324B, C8orf74, SOWAHB, DRGX, GPAT2,
SPATA31G1, C20orf202, C1QTNF9B, IMPG1, LTK, PXDC1, GPR83, PNPLA1, LRRC73, PLEK2, DDTL, FMOD, DNAAF1, VN1R2, FAM240C, LINC02268, CSP2, CPHXL, ELOA2, KASH5, CLXN, TBXT, SELE, MCHR2, VCX3A,
PP2D1, NRN1, NTRK1, PLVAP, HLF, CD274, ALB, VCX2, TNFRSF13B, GOT1L1, CLEC12A, SMPDL3A, FLG, ATP13A5, GLIPR1L2, CCR8, MC1R, IL4, ZIC4, OR51B5, OLAH, PTGDR2, CFAP99, OR5H6, USP26,
GCOM1, DYTN, SMIM22, ZP1, VWA7, ZNF479, IL12A, SLC22A24, ZNF596, SIRPG, OR1B1, PRSS50, USP17L7, ALAS2, RERGL, APOL4, TPSB2, BMX, TTBK1, CXCR6, CLRN1, AQP6, UBQLNL, EFCAB9, CYP2A6,
WFDC6, EDN3, OR56A4, ADAM2, KCNK3, FNDC1, TDRD10, VAX2, APOB, CTXN3, FAM9B, GPR62, LEP, CTSW, CTSE, CDH22, IRX5, APOA5, MNX1, NKX6-2, HOXB2, KCNA2, CCNA1, PPP1R27, SLC18A1,
OR52N4, ZNF648, INSM1, CEACAM20, TRPM8, CCNO, PSMA8, THEM5, CCDC166, BSPH1, OCM, ANKRD2, TEX35, GDPD3, TTC36, TAS2R43, ITGB7, PRSS33, LRRTM2, NTNG2, TSHR, FYCO1, AP2A2, DGCR6, SLC22A25,
SVEP1, HLA-DOB, C6orf58, LOC105378220, SLC25A25, ZSCAN20, HES6, P2RY13, MATN1, SAP30L, VKORC1L1, GDF11, PLA2G15, KCTD4, CENPA, AP3B1, PDE4A, JAGN1, AP2M1, TP53I13, CIB2, MRPL21, DIP2C, TRMT1, EIF4EBP3,
ASCL1, ZSCAN26, RRBP1, EXTL2, KCNG1, TSLIG3B, SYBU, PRTG, LYL1, SMIM31, ABCC9, PHACTR3, DYNAP, RECQL, LACTB2, PLPBP, HIF1AN, ZNF93, FAM221A, STRC, CEACAM19, DHRS12, PSMC2, GFM2, SDC2,
ZNF510, DAAM2, KLHL22, CNNM3, KRCC1, GPR180, CPS1, RFX5, MACROD1, PNPO, CTNNA1, TMEM126A

Decreased expression (88):
PLD6, PHF24, SLC47A1, KIF12, AVPR1B, AQP4, TNR, OPRK1, GP1BA, CLDN16, HLA-DPA1, CLIP4, SLC22A1, OR14A16, REP15, C5orf58, LIME1, ATOH8, ERVV-2, RHEX, H3C14, PRTN3, ACP4, CDH17, FLI1,
PLPP4, SIX3, CFAP47, NCAN, CDC23, LYPD3, CRYAB, CDH15, LINC02798, CD163L1, FBXO36, ABCB10, SRP9, MTA2, LDAH, TRIM47, DYNLT3, RNF130, XRRA1, DPP6, SEM1, ERMAP, RPL23, IQSEC1, SEC16A,
CDK13, ARHGEF19, NDUFS2, ZUP1, TIAL1, PYCR3, C17orf75, MNT, CCDC47, IKZF5, ZNF33A, KCND2, FBRS, EMSY, GGTA1, SYNPO2L, LOXL2, MZF1, ICAM1, SULT2B1, C3orf18, ST3GAL1, DEDD2, KCTD10, SMARCD3,
TWF1, PSMD14, PROSER1, CAPZA1, SLC3A1, DNPEP, SANBR, POGK, FERRY3, YWHAE, MINAR1, CLUL1, PREPL
